heregulin GSE57547 mcf7:182
Homo sapiens, Enrichr library MCF7 Perturbations from GEO

Study: GSE57547
Set type: genes differentially expressed in MCF7 cells after a perturbation
Resource: http://www.ncbi.nlm.nih.gov/geo/

Up-regulated or higher (132):
CCN2 RPL4 HSPB1 EGR4 TUFT1 MIR22HG EEF1G RPL41 HES1 HMGN2 ZFP36 CCNL1 RPL10 KRT18 PIP4K2C TFF1 MYC PABPC3 MIR1244-3 MT-ND2 RPS15 DNAJB1 GNAS GAPDH RPL13AP6
S100A10 UBC TRIB1 RPL32 RPL13A RPS18 CALM2 RPS27 RPS11 PPDPF DUSP1 RPLP0 NCOA7 JUN MT-CO2 IER2 ERRFI1 DDIT3 IER5 RASD1 RPS20 BASP1 UBB PTMA NME1-NME2
PPIA CKS2 EGR2 RPL30 FAU DCAF6 ALDOA RRM2 DBNDD1 HUWE1 DUSP4 SIK1 TUBA1B KLF6 MT-ND3 RPL13 TSPAN13 HNRNPA1L2 ISG15 EDN1 PABPC1 PIM3 RPS6 MT-ATP6 RPL29
TNFRSF12A EGR3 VMP1 RPS15A NR4A1 FOSB RPL37 NACA MT-ND4 RPL23A MIR21 NR4A3 MCL1 CEBPB DUSP5 RPL34 RPL39 BHLHE40 TPT1 MAFF ACTB RPS24 EGR1 WEE1 ACTG1
BAG6 ASS1 LDHA RPS17 RPS2 CBX4 ID1 FOS IER3 RHOB NR4A2 EIF4A1 SERTAD1 EEF1A1P9 SFN MYADM ZYX PTPRO RPL37A CCN1 MT-CO1 TOB1 CFL1 LGALS3 H3-3B
SLC38A2 TUBB4B RPL12 JUNB KLF10 EEF1A1 TUBA1C

Down-regulated or lower (468):
AARS1, ACADVL, ACTL6A, AGR2, AGR3, ALG8, AMIGO2, AMZ2, ANP32B, ANXA2P2, ANXA5, AP1G2, AP2M1, AP3S1, APEX1, APOD, ARPC1B, ARPC2, ARPC3, ATIC, ATOX1, ATP1B1, ATP5F1E, ATP5MC3, ATP5ME,
ATP5MG, ATP5MJ, ATP5MK, ATP5PB, ATP5PD, ATP5PF, ATP6AP1, ATP6V0B, ATP6V0D1, ATP6V1E1, ATP6V1F, ATP6V1G1, ATRAID, B2M, BACC1, BAG3, BCAS2, BCAS3, BLVRB, BMI1, BOLA2, BPTF, BRI3BP, BRIP1, BUB3,
C12orf57, C17orf58, C1QBP, C6orf141, CBX1, CCT3, CCT7, CD164, CD24, CD63, CD81, CDC25B, CDH1, CDIPT, CDK4, CEP15, CHCHD1, CHCHD2, CHMP1A, CLDN3, CLIC1, CLN3, CMBL, CMC1, COMMD6,
COPB1, COPS5, COX5A, COX5B, COX6B1, COX7A2, COX7A2L, COX7C, COX8A, COXFA4, CRABP2, CREG1, CRNDE, CSDE1, CST3, CTSA, CTSD, CUTA, CXXC5, CYBA, CYBC1, CYC1, DAD1, DAP3, DAZAP1,
DBI, DCPH1, DDIT4, DDR1, DDX1, DHX40, DKK1, DNAJB11, DNAJC1, DPM1, DSP, DSTN, DYNLL1, EBPL, ECHS1, EDF1, EEF1B2, EIF2B1, EIF3E, EIF3I, EIF3K, EIF3M, EIF4A3, EIF4H, EMC2,
EMC4, EOLA2, EPCAM, ERH, ERP29, ETFA, EVL, F8A1, FBL, FBP1, FDFT1, FIS1, FTH1, FTH1P5, FTL, FXYD3, GABARAP, GABARAPL2, GATD3, GDI1, GET1, GFRA1, GGCT, GNG10, GNG5,
GOLPH3, GREB1, GRN, GSTM3, GTF2H2C, GTF2IP1, GTF3C6, H2AC19, H2AC6, H2AZ1, H2BC12, H2BC21, H2BC7, H2BC8, H2BC9, H4C3, HACD3, HAT1, HAX1, HIF1A, HINT1, HMGB2, HMGN3, HNRNPC, HP1BP3,
HSBP1, HSP90AA1, HSP90AB1, HSPA1A, HSPA1B, HSPA5, HSPA8, HSPE1, IDH1, IFITM1, IFITM2, IGFBP4, ISCU, ISOC1, ITGAE, ITGAV, ITM2B, JTB, KHDC4, KLHDC2, KPNA2, KRTCAP2, KTN1, LAMTOR5, LAP3,
LAPTM4A, LAPTM4B, LASP1, LETMD1, LINC00052, LOC100272216, LOC100507625, LSM3, LYPLA1, MAGED1, MAGED2, MAL2, MCM7, MDH2, METTL2A, MICU2, MLPH, MORF4L1, MRPL3, MRPL32, MRPL33, MRPL36, MRPL53, MRPL9, MRPS21,
MRPS23, MRPS24, MSMB, MSMO1, MT-CO3, MTCH1, MUC1, MYL6, MYOF, NACA4P, NAGK, NAP1L1, NBPF11, NBPF12, NBPF14, NBPF15, NBPF9, NDUFA1, NDUFA12, NDUFA13, NDUFB1, NDUFB11, NDUFB4, NDUFB5, NDUFB8,
NDUFB9, NDUFS6, NEAT1, NEDD8, NHP2, NOP10, NOP58, NOTCH2NLA, NPTN, NQO1, NRAS, NRIP1, NSA2, NSMCE1, NSUN5P2, NUCB2, NUP43, OAZ1, OLA1, OST4, OSTC, PARK7, PCDHGA4, PEBP1, PFDN4,
PFDN5, PGAM1, PGF, PGRMC1, PI4KAP1, PLK2, PNN, PNRC1, POLR1D, POLR2J2, POP7, PPA1, PPIB, PPIC, PPP1CA, PPT1, PRDX1, PRDX2, PRDX4, PRDX6, PRMT6, PRPF8, PRR13, PSMA1, PSMA4,
PSMA6, PSMA7, PSMB4, PSMB6, PSMB7, PSMD4, PSMD8, PSME1, PSME2, PSMG1, PSMG2, PTPRF, PTTG1, PTTG1IP, QARS, RAB25, RAN, RAP1B, RB1CC1, RBBP7, RBM3, RCN2, RMND1, RNASEK, RNF11,
RNF167, RPA3, RPL10A, RPL11, RPL17, RPL18, RPL22, RPL22L1, RPL23, RPL26L1, RPL27, RPL35, RPL35A, RPL36, RPL36A, RPL36AL, RPL5, RPL6, RPL7, RPL9, RPLP0P6, RPN1, RPN2, RPS13, RPS14P3,
RPS23, RPS25, RPS26, RPS27A, RPS28, RPS29, RPS3, RPS3A, RPS5, RPS6KB1, RPS8, RPS9, RRM1, RTN4, RTRAF, S100A11, S100A6, S100P, SAC3D1, SAPCD2, SCUBE2, SDHA, SEC61B, SEC61G, SELENOF,
SEM1, SEMA3C, SERINC1, SETP4, SF3B1, SF3B5, SH3BGRL, SHISA5, SHTN1, SKP1, SLC19A2, SLC1A5, SLC25A6, SMG1P5, SMIM26, SNHG19, SNHG6, SNHG8, SNORD104, SNRPD2, SNRPE, SNRPF, SNRPG, SOD1, SPCS1,
SPINT2, SPPL2A, SRP14, SRP9, SRSF1, SRSF11, SRSF9, SSB, SSR4, STUB1, STX16, SUMO1, SUMO2, SUPT4H1, SYTL2, TALDO1, TATDN1, TBCA, TCEAL1, TCEAL3, TCEAL4, TCERG1, TFF3, THOC7, TIMMDC1,
TIMP1, TM9SF2, TMBIM4, TMBIM6, TMEM14B, TMEM14C, TMEM258, TMEM64, TMX2, TOMM6, TOMM7, TOP2B, TPBG, TPI1, TST, TSTD1, TXN, TXNIP, UBA2, UBA52, UFC1, UFD1, UGDH, UQCR10, UQCRFS1,
UQCRH, UQCRQ, USP32, UXT, VAMP8, VOPP1, VPS28, WDR83OS, WWP1, XBP1, XPOT, YPEL3, YWHAE, YWHAQ, YWHAZ, ZDHHC20, ZNF721, ZWINT
